# 9hr quinidine

Organism: Rattus norvegicus
Source: Enrichr library TG GATES 2020
Set type: genes differentially expressed in rat or human cells and tissues after a compound
Resource: https://toxico.nibiohn.go.jp/english/

Genes (111):
Nr0b2, Fads2, Nedd9, Elapor1, Tcf19, Irf9, Frat2, Bcl6b, Cdc42ep4, LOC100910558, Herpud1, Hnrnpu, Tppp, Fxyd1, Gstt1, Anxa3, Noct, Alas1, Tsr1, Gck, Ap1s3, Hes1, Cyp3a9, Pde4b, Iars1,
Rbp1, Por, Zswim1, Cep152, Vgll4, Fkbp5, Pkdcc, Mpzl2, Polg2, Gstm3, Edem1, Gpatch4, Osgin1, Tcea3, Hoga1, Phgdh, Upb1, Cxcl10, Pim3, LOC102546432, Hycc2, Tsku, Mfsd2a, Cimap1b, Junb,
Spc25, Spsb4, Cblb, Lpl, Foxa2, Hsph1, Rnf125, Irf2bp2, Cish, Gbp7, Lysmd2, Ifgga2l1, Rnf39, Rad51b, Prss32, Rtp3, Epha2, Dact1, Epb41, Tap1, Irf1, Ppp1r3b, Arl11, Dcaf13, Irgq,
LOC684841, Zfp467, Jun, Rbfox2, Igtp, Cd83, Tfrc, Cth, Mal2, Psat1, Dixdc1, N4bp2l1, Me1, Asns, Myc, Dab1, Atosa, Nek1, Ttpal, Strbp, Spring1, Coq8a, Rgs3, Gskip, Dusp1,
Nupr1, Dhcr7, Slc22a5, Grem2, Irs2, Zfp874b, LOC501038, Hhex, Palmd, Sgf29, Pla2g2a
